Set: CPC011 PC3 6H-nitazoxanide-10.0
Species: Homo sapiens
Database: Enrichr library LINCS L1000 Chem Pert
Set type: genes differentially expressed after treatment with a drug or compound
Resource: https://clue.io/

Up-regulated or higher (72):
ACSF2, ADCY2, ADH5, AGO2, ANP32A, AP1M2, AP2S1, APOE, AQP1, ARHGAP28, ARID5A, ASRGL1, ATF1, ATG9A, ATP1A1, ATP2C1, ATP5F1D, ATRX, ATXN10, AURKA, BCKDK, BCL10, C5, CAT, CCL25,
CDH3, CDH4, CDHR1, CEP72, CEP76, CLDN7, CLN8, COL8A2, CREB3L1, CROCC, CRY2, DCAF10, DIPK2B, DPT, EHD1, EMC7, EPB41L3, EPOR, ERLIN1, ESR1, FBXL12, GPR22, GPX2, GRID2, GTF2H2B,
HEMK1, HNRNPH3, JPT2, JUN, KIF20A, KIF5C, MAIP1, MNAT1, NFATC3, NOP14-AS1, NOS3, NUDT21, OR2B2, PHKB, PLEKHH3, RFX1, SLC27A3, SMC1A, SNCA, SPPL2B, SYK, UBQLN2

Down-regulated or lower (17):
- ATP6V0E1 (ATPase H+ transporting V0 subunit e1)
- BBIP1 (BBSome interacting protein 1)
- CEP68 (centrosomal protein 68)
- COPB2 (coat protein complex I subunit beta 2)
- DCAF7 (DDB1 and CUL4 associated factor 7)
- DDX3X (DEAD-box helicase 3 X-linked)
- ENSA (endosulfine alpha)
- GFPT1 (glutamine--fructose-6-phosphate transaminase 1)
- LINC01565 (long independently transcribed non-coding RNA 1565)
- MAPKAPK2 (MAPK activated protein kinase 2)
- MELK (maternal embryonic leucine zipper kinase)
- NCK2 (NCK adaptor protein 2)
- NPY (neuropeptide Y)
- NUS1P3 (NUS1 pseudogene 3)
- RECK (reversion inducing cysteine rich protein with kazal motifs)
- YRDC (yrdC N6-threonylcarbamoyltransferase domain containing)
- ZNF10 (zinc finger protein 10)
